Gene list: MCF7 ZILEUTON 10UM 24H
Species: Homo sapiens
Database: Enrichr library Sciplex Drug Perturbation Signatures 2025
Set type: genes differentially expressed after treatment with a drug or compound
Resource: https://jaspar.elixir.no/

Up-regulated or higher (499):
ABHD2, ABI2, ACSL3, ADAMTS19, ADISSP, ALG8, ANAPC5, ANKRD18A, APP, AREG, ARFGEF1, ARFGEF3, ARID1A, ARID1B, ARID4A, ARL15, ARMC10, ARMH4, ARSD, ATAD2B, ATF7IP2, ATG10, ATG7, ATP11A, ATP2B4,
ATP6V1G1, ATP9A, ATRNL1, AVL9, BABAM2, BAIAP2L1, BARD1, BAZ2B, BCAS1, BCAS4, BIRC6, BLVRB, BMP7, BMPR2, BRCA1, BRIP1, BTBD7, CACNA1D, CALR, CARM1, CATSPER2, CCAR1, CCDC125, CCDC137, CCT4,
CDC123, CDC42BPA, CDV3, CELSR1, CELSR2, CENPB, CENPC, CEP128, CEP290, CEP350, CFAP44, CHD6, CHEK2, CHFR, CHMP4C, CHPF, CLASP2, CLDN3, CNIH3, CNOT1, COMMD1, COP1, CPNE3, CRACDL, CRIM1,
CSDE1, CSNK2A2, CST3, CTNND2, CUL4A, CYB561, CYBA, CYRIB, DDX27, DDX3X, DDX5, DEK, DENND1A, DENND4A, DIAPH1, DLG1, DMXL2, DNAH14, DNAJC13, DNAJC15, DNAJC7, DNMBP, DRG2, DSPP, DSTYK,
DTD1, DTNA, DTNB, DZANK1, EEA1, EEF1AKMT1, EEF2, EFL1, EHD1, EHMT2, EIF2S3, EIF3A, EIF3B, EIF3E, EIF4B, EIF4G1, EIF4G3, EIF5B, ELAPOR1, ELMOD3, ELOVL6, ELP2, EP300, EPB41, ERBB3,
ERC1, ERGIC3, ERP44, ESYT2, EVL, EXOC4, EXTL3, FAF2, FBXL17, FBXL19, FBXL5, FDPS, FGF13, FOXN3, FTH1, FXR1, GABPB2, GALNT11, GALNT15, GALNT6, GATA3, GCC2, GDE1, GFRA1, GMPS,
GNA12, GNPTAB, GOLGA4, GOLGB1, GOLM2, GREB1, GSE1, GSK3B, GTF2I, GTF3A, H3-3B, HDAC8, HDGF, HDGFL3, HECW2, HELQ, HELZ, HLA-E, HLCS, HNRNPR, HS6ST3, HSP90B1, ICMT, IDE, IDH2,
IFITM3, IGFBP4, IGFBP5, IGSF1, ILKAP, IMMT, INSR, IREB2, ISG20L2, ITM2B, IVD, JARID2, KANSL1, KANTR, KBTBD2, KCMF1, KCTD20, KDELR1, KDM6A, KHDRBS1, KIAA0586, KIF1B, KLHL24, KPNA1, KRIT1,
KRT18, KSR2, KTN1, LAMP2, LDLRAD4, LGALS3, LMAN2, LMF1, LPIN1, LRBA, LRCH3, LRIF1, LRIG1, LRP1B, LRPPRC, LRRC58, LRRC59, LSM14A, LTBP1, LY6E, MACF1, MAGED1, MALRD1, MAN1A1, MAN2A1,
MAPK14, MARVELD2, MAST4, MBNL3, MBTPS1, MCC, MDK, METRNL, MGAT5, MGST1, MLEC, MLLT10, MPHOSPH10, MRPS18B, MRTFA, MSI2, MTDH, MTOR, MYB, MYO1B, MYO1D, MYO9A, N4BP3, NAALADL2, NALF1,
NAP1L1, NCOR1, NDUFAF6, NELFCD, NFX1, NICOL1, NINL, NMD3, NPEPPS, NPNT, NPTN, NR3C1, NRP1, NSD3, NSMCE2, NUP153, NUP214, NUP62, OAS3, OGA, OPHN1, OSBPL10, PACS2, PAFAH1B2, PAN3,
PAPSS2, PARD3B, PARD6B, PARP14, PDIA3, PDIA6, PDK3, PDZRN3, PFDN5, PGPEP1, PGR, PHACTR2, PHIP, PIGN, PIGX, PLD3, PLEKHA5, PLOD2, PLXDC2, PMEPA1, PMP22, PNN, PNPT1, POLR1B, POLR1D,
PPFIA1, PPIC, PPIG, PPM1L, PRAG1, PRKCSH, PRKDC, PRMT1, PROSER2, PRPF40A, PRRT3, PRXL2A, PSME4, PTBP2, PTEN, PTK2, PTPN3, PTPRA, PTPRJ, PUS7, R3HDM2, RAB29, RAB31, RAD51B, RAD54B,
RAN, RANBP10, RAPH1, RB1, RBL1, RBM15, RBM3, RBM47, RC3H1, RERE, RERG, RETREG3, REV1, RFX7, RIGI, RNF130, RNPS1, ROBO1, ROCK1, ROCK2, RPL11, RPL19, RPL23, RPL27, RPL3,
RPL7, RPRD1A, RPRD2, RPS16, RPS18, RPS2, RPS3, RPS4X, RPS8, RRBP1, RREB1, RRN3, SACK1B, SARAF, SATB2, SCAI, SCARB1, SCCPDH, SCD, SCFD2, SCMH1, SCUBE2, SDK1, SEC63, SEMA3C,
SERPINA3, SET, SETD5, SF3B1, SFTPA2, SGCG, SIDT1, SKIC3, SLA2, SLC12A2, SLC25A2, SLC2A13, SLC38A9, SLC39A11, SLC39A6, SLC52A2, SLC7A2, SLC7A6, SLC9A2, SLCO3A1, SLX4IP, SMARCA4, SMG1, SMG6, SNX29,
SON, SOS1, SOX4, SPG11, SPG21, SPIRE1, SPPL2A, SRGAP1, SSBP2, SSR3, ST8SIA4, ST8SIA6, STAT1, STX16, STXBP5, SUCO, SUGP2, SULF2, SVIL, SYNE2, SYT1, SYTL2, TAF3, TANC2, TASP1,
TENT2, TET3, TFF1, TFRC, THUMPD2, TIAM2, TIMELESS, TLK1, TLK2, TMED3, TMEM150C, TMEM192, TMEM59, TMEM64, TMEM65, TNFRSF12A, TNPO3, TNRC6A, TOGARAM1, TRA2B, TRAM2, TRAP1, TRIM37, TRPC4AP, TRPM7,
TSC22D1, TSEN2, TTC21B, TTC28, TTPAL, TUBGCP2, TXNDC12, TXNIP, TYW1, UBE2G1, UBE2H, UBE2I, UBE2Z, UBE4B, UBN1, UBP1, URB1, URGCP, URI1, USP32, USP34, UTP20, VGLL4, VHL, VPS13A,
VPS13B, VPS53, WDHD1, WDR59, WIPF1, WSB1, WWC2, WWP1, XBP1, XIAP, XPO1, XPO4, YLPM1, YME1L1, YWHAB, ZC3HAV1, ZFP64, ZHX2, ZMYM5, ZNF124, ZNF195, ZNF277, ZNF280D, ZNF3

Down-regulated or lower (499):
ATOSA, RPL37, PPP1R12A, ZNF37A, SPTAN1, PAK4, BCAS2, PA2G4, BCL2, RABIF, SIPA1L3, COQ10B, GTF3C1, ADAR, NUMB, OSGIN2, SYTL4, TPR, ARHGAP12, TENM3, CDK12, CENPF, MGAT4A, UBC, SMG7,
UVRAG, LOC112694756, ASAP1, BPTF, CSTPP1, ACTN4, SHANK2, FBXW8, FOXK2, ZFAND5, HNRNPUL1, KIF23, INPP4B, RNF24, PTPRK, DNAAF9, JUP, ANKRD11, RCOR1, AP3D1, PDLIM5, BLTP2, ANK3, CHML, RAB6A,
DSTN, PRKCE, RHEB, SEPTIN6, NIPSNAP1, ANAPC10, RPL35, DYM, GAN, PHF14, PPM1D, TMSB4X, FARP2, POLG2, H2AZ1, WDR45, STRBP, EXOC6B, GLYR1, HP1BP3, ZFAND3, KPNB1, TBL1XR1, ARHGAP26, GAPDH,
ATF7IP, MMP16, RPN1, ST6GALNAC2, RPS6KB1, TUBB, GLCCI1, SMYD3, PSMD5, TAF4, DRAP1, ELOF1, NDUFS4, SND1, TPM4, ITPR2, CEP89, WASL, RC3H2, PPP1R13B, POTEF, TMEM120B, ANXA2, RSRC1, ALDH7A1,
KAT6B, PTPN21, VAPB, TAOK3, KDM5B, ERBB4, PPP4R3A, SMC6, AGR2, WDFY2, PRR11, ISY1-RAB43, NCOA3, ASPM, DNAJC6, ZC3H14, BAG3, UQCR11, LURAP1L, CBX5, SSRP1, CCDC47, PPP4R2, SRP54, MKI67,
GOLPH3L, POC1B, GPC6, YY1, AP2B1, MAP7, PPP2R5C, SUCLG2, NFIB, LITAF, PDLIM7, PRKAR2A, COX8A, DOP1B, CFLAR, H1-10, SPTBN1, RPL10A, RPS27A, RASSF3, CCT7, DST, ETF1, CMIP, ABL2,
CLDN7, HOOK2, TFAP2A, SUZ12, CCT2, AOPEP, RNF150, TEAD3, FZR1, MARK3, IGF1R, MIS18BP1, PLEKHA6, TUBA1B, DCDC2, CDK19, TTC19, PKM, COX6A1, MEF2A, FERMT2, KIF4A, RPL32, ANKS1A, UBTF,
ADPGK, GIPC1, ATXN1, VAV3, RAD9A, RBM23, BMERB1, NFKB1, FIGN, DESI2, EHMT1, STXBP3, FKBP8, PPA1, SLC35A3, PSMB1, SLC24A3, SLC38A1, PBX3, NVL, RPS9, DDTL, MRPS34, KRT8, GFOD1,
ARHGEF12, BAG6, RPS25, CSNK1A1, ZFAND6, JMJD1C, STRN, CKAP5, PNISR, CTNNA1, ARB2A, RHOBTB3, TRMT112, USP14, GANAB, TPM3, TBC1D5, MDM2, ABTB2, NCAPD2, UBB, BAZ1A, DGKE, PPP3CA, KPNA4,
SQSTM1, SPPL3, ITPKC, AURKA, VAMP2, HMCN1, RBPMS, RPS29, TUBD1, PPP6R3, ITGB4, MROH1, STX8, SEC23IP, ZFYVE28, AGO2, SH3BP5, CLIP1, NEDD8, RAB1A, MINK1, GPSM2, LMNA, ZNF652, BRD10,
VPS54, MREG, OTUD7B, FGFR1OP2, HSP90AA1, CA12, UBE2O, ARSG, RMP64, PTGES3, TBC1D9, TMEM131, RSF1, BANP, PIEZO1, GATAD2B, VEGFB, GTF2F1, MAP4K4, PSMD4, APPBP2, RNF19A, ZNRF3, SIAH2, PROC,
AP3B1, MCM9, HID1, CAPZB, GRB2, BCAS3, TM9SF2, UBAP2, LARS2, TOP2A, FBP1, TBCA, CENPE, DNAJC1, VDAC2, NPAS3, EIF2AK3, UBE2K, EDC3, KPNA2, IFI27, ACTR3, DPY19L4, MRFAP1, HACD3,
DGKH, VMP1, ZNRF2, DDHD1, DCP2, VIRMA, EGR1, RPS6, SMURF1, SYAP1, CCDC186, HNRNPC, RHPN2, DPM1, NUP107, CASK, ST3GAL1, UTP14C, SCAMP3, UNK, MED13L, ADGRV1, DHRS7B, DIDO1, CTBP2,
PAIP2, ERH, MUC1, TOP6BL, ZNRF1, STMN1, MAPKAP1, FANCD2, RPS21, EPN2, SEPTIN9, TXNL1, CDH18, PTMS, CDK13, AP2A1, PPM1G, CORO1B, UBE2D2, RPS15, KDM4B, STYX, ENOX2, ITGAV, GPRC5A,
YWHAZ, MYO1E, MPP7, BOD1L1, POLR2A, DDX56, PLK2, MRPS2, RABGEF1, GOLGA3, HAT1, TNRC6B, NUCKS1, RUFY1, FBXO34, LDLR, LAD1, CHD1L, DDX42, ETV6, CSE1L, PAWR, LPP, GALC, DLC1,
THOC7, DYRK1A, THADA, PACSIN2, GPBP1, ASXL2, ZZZ3, APRT, CTCF, SERINC1, ACTG1, ZFP36L1, VCP, FRYL, PSMB4, PPP3CB, RPS27, CENPP, ALMS1, DDX6, DCAF7, NBEA, GPATCH8, RAB2A, UGDH,
YWHAE, CAPNS1, COPB1, SPATA17, RAB11FIP1, ATP6V0E1, BFAR, CHD8, AP1M2, CARNMT1, B4GALT1, ABHD17C, NSD1, SNX6, CDC42SE2, COBLL1, RALY, TMEM164, CLINT1, GULP1, PTPRG, CLASP1, MGP, SIPA1L1, ATG4B,
FLYWCH1, ARIH1, EPHA4, ZNF217, CCSER1, RFWD3, MECP2, TAF2, COG5, AK1, PTP4A2, GNA14, SINHCAF, EZR, MPHOSPH8, ZNF804B, SIL1, GRHL2, SAP130, TPX2, RALGAPA2, NUBP2, IFI6, STAT6, DNASE2,
RGS6, MBD5, CTSD, SPRED2, PRPF6, PRRC2B, ENO1, SAPCD2, GRTP1, AKAP1, WEE1, UEVLD, PITPNA, BCAP31, COX6C, CAMSAP2, PIK3C2B, FN1, MDN1, SMAD3, ATP2A2, ARID5B, PRLR, ALCAM, SUPT16H,
LIN52, CLTC, RNF13, RPL38, TUBB4B, KNTC1, ADCY1, TTC7A, NHP2, THSD4, MAP3K1, RUNX1, ZCCHC14, KIF13A, PPP1CA, HNRNPH1, AP2M1, UBE2B, MRPL3, SEC24C, PPT1, RBM39, UBAP1, RALGPS1
